Screen: Cell-essential genes in KP-3
Species: Homo sapiens
Database: BioGRID ORCS
Description: To identify gene hits at an FDR < 0.05, ORCS estimated FDRs for the CERES Avana dataset using customized gold-standard positive and negative sets of genes. The custom positive set included genes essential in at least 90% of cell lines in both the CERES Avana dataset (PMID:29083409) and the 10 lines included in Bertomeu et al. (PMID:29038160). The custom negative set included genes essential in zero cell lines from one of the two datasets and in <=10% of the other dataset.
Cells: KP-3 (Pancreatic Cancer Cell Line)
Setup: Timecourse, 21 Days
Phenotype: cell proliferation
Library: Avana (CRISPRn, knockout, Cas9)
Format: Pool, negative selection
Genes scored: 17670
Analysis: CERES
Hit criterion: Score.2 (FDR) < 0.05
Study: Meyers RM (2017), PMID 29083409

Hits (1908):
RAN, PSMA3, PSMB3, KPNB1, RPL23, YRDC, SNRPD1, EIF2S1, SMU1, RPL12, POLR2L, PSMA6, EEF2, ETF1, WEE1, BUB3, RPL37, SNRNP200, POLR2E, TXNL4A, DONSON, COPB1, COPA, VCP, MAK16,
SRSF2, TBC1D3C, SNRPF, SS18L2, RPS11, CDCA8, PSMD14, SBDS, DDB1, SARS1, MMS22L, ZMAT2, POLR1C, RBM22, POLR3A, POLR2I, CCT3, PCNA, PSMA1, CDC123, PRPF19, MED30, SNRPB, ANKLE2, CHMP6,
DBR1, COPS6, BUD31, ATP6V1B2, TARS1, POLR2J, RPL11, SF3A1, ATP6V0C, LSM2, RPL19, YARS1, PSMA5, RPS20, DPAGT1, VPS25, FARSB, RPL32, CHAF1B, PSMB6, UTP4, RACK1, RPS9, DHX37, HNRNPK,
CDC45, UTP15, PHF5A, POLE2, LUC7L3, SNRPD2, RPS29, KIF11, CDC16, GINS2, CDC5L, INTS9, ALG11, PSMD7, PPWD1, PRELID1, RRM1, RUVBL1, NCBP2, INTS11, RPL10A, CDK1, MTBP, TUBB, NEDD1,
RNGTT, RPS6, FAU, RPL27, CENPW, SPC24, BRF2, NCAPG, SF1, OSGEP, AIRIM, SNAPC1, CDC23, ATP6V0B, DNAJC17, SNRPE, PAFAH1B1, DUT, RPL24, TCP1, RUVBL2, PUF60, XAB2, MASTL, SMC2,
COPG1, MYC, CDK7, GEMIN5, ATP6V1F, POLR2A, WDR43, EIF3G, HAUS1, PRPF31, RFC2, NUP43, PDRG1, PRPF8, CDC20, TAF6, POLR3H, SNRPA1, POLR3F, CRNKL1, RPS14, AARS1, ESPL1, TUBGCP2, POLR2B,
RPL4, GUK1, CSNK2B, TOP2A, ANAPC11, DHX8, NARS1, BYSL, RFC3, RBM25, INTS3, XRCC6, RRM2, PSMB4, EIF4A1, CDC27, RPL14, POLD3, SUPT5H, PSMD6, COPB2, XPO1, CARS1, CHMP2A, RPL18,
DTL, CFLAR, LRR1, BUB1B, SENP6, PSMB5, POLR3K, SF3B4, DTYMK, SF3B5, RPS8, PSMA7, NDC80, CRCP, RPL7A, BIRC5, PSMA2, SUPT6H, DAD1, GINS1, MED11, TRNT1, WARS1, ANAPC2, NCBP1,
SDE2, SNAPC5, ADSL, CACTIN, RPA1, RAE1, ATP6V1G1, TBC1D3H, QARS1, CCT4, IARS1, MCM5, ATP1A1, KARS1, DYNLRB1, SRSF3, COPE, TUT1, CPSF1, TSR1, RPS16, PFDN2, RPS18, RABGGTB, CPSF4,
HSPA9, RPS19, SNW1, MDN1, UBTF, URB1, NUP93, DDX49, SPC25, UBL5, LTO1, SCFD1, IK, PSMD3, NUDT21, SEC13, ACTL6A, NAPG, SF3B3, NIP7, ZNF830, POLR3B, SNAPC3, EIF1AD, PELP1,
ALDOA, ATP6V1A, SPOUT1, NEDD8, PCBP2, POP5, CIAO3, GTPBP4, NACA, VARS1, SF3A2, NUP85, CLNS1A, SSU72, CDK9, PSMD4, RPL9, THOC1, EIF3A, LSM7, WDR82, FBL, SNRNP25, THOC7, DHDDS,
RPS13, ERH, SLU7, GGPS1, WDR18, RCC1, RPL8, ECD, CTCF, GSPT1, EIF5, ZPR1, CWC22, NOP56, U2AF2, PRPF38A, CENPN, RABGGTA, SMG6, RNMT, MIS18BP1, POLR2C, FCF1, TRAPPC3, MARS1,
RACGAP1, NSF, GPN1, SFPQ, SNRPC, LONP1, ATP2A2, SAP30BP, SBNO1, PRMT5, PSMC6, LSM8, RPP21, EIF2B3, MTREX, DYNC1H1, SCAP, NUS1, TAF1C, LYRM4, CFAP298, TRMT112, NUF2, DDX41, TRAPPC1,
THAP1, TNPO3, MCM7, EIF3I, SOD1, CHEK1, HAUS5, GPN2, RPAIN, SNU13, WDR55, TBCB, TUBG1, TINF2, NUP133, AURKB, SRSF7, HNRNPC, PMPCB, CCND1, POLR1A, WBP11, DDX55, NOP58, NRF1,
YJU2, SEC61A1, MTOR, SNAPC2, PMPCA, BUD23, CDC7, PLK1, SLC7A6OS, TRRAP, NAA15, DYNC1I2, RPLP0, CHAF1A, PFDN6, RPL3, HNRNPM, ALG2, PPP1R10, HSPA5, ECT2, POLE, CCNH, PWP2, TAF7,
HEATR1, POLR2K, NOL10, DDX10, SEH1L, DHX15, RPL7, RPAP1, BMS1, PRPF38B, TONSL, UBE2M, SRP54, TIMELESS, RPA2, DDX56, CNOT3, CDT1, NMD3, CENPK, RBM17, TICRR, PRIM1, RBM8A, PAXBP1,
EIF3CL, FNTB, NOL6, POLR2D, GTF2E1, PKMYT1, SAE1, ACSL3, RRP12, ILF2, RPP40, UTP3, CKAP5, TXN, MNAT1, PABPN1, RNPC3, YKT6, MED8, RPS28, ARL2, RPS3, ILF3, GTF2A2, U2AF1,
METTL3, SON, SLC39A7, PAM16, EIF4A3, MVK, NUP205, ELL, RSL24D1, BRD4, ARMC7, SF3B2, PSMD13, RPS24, PCBP1, PSMC3, DHX33, CSE1L, RPL27A, PSMA4, NELFB, RPS17, TOMM40, EIF3E, ZNHIT2,
WDR12, NAPA, ORC6, FEN1, NIFK, EFTUD2, COPS5, CDC6, SUPT16H, WDR7, UPF2, SMC4, KRR1, ISY1, ACTR2, ZMAT5, RSL1D1, PFDN1, XRN2, NLE1, PPP1R8, WDR75, BRIX1, USP36, CCNA2,
USPL1, GAPDH, ELP5, URI1, KIF23, NOC3L, WNK1, GMPS, AHCTF1, RBBP5, EXOSC6, H2BC11, AQR, NOC4L, CMTR1, MCM2, HDAC3, PPA1, RPS5, RBM28, IMP4, SNRPG, PAK1IP1, SRBD1, NRDE2,
RBM39, COPS4, RPL5, NFS1, PCF11, ISCU, RPL18A, SSRP1, CHMP5, UTP20, PDCD11, SNRNP70, MCM4, METTL16, IMP3, SAP18, PRPF4, PRC1, AFG2B, ESF1, TFRC, RPS15A, GPS1, PSMC5, RMP64,
SRP14, TMEM258, UPF1, TRAPPC11, TTC27, AURKA, CDC37, CPSF2, TLN1, CHMP4B, PHB1, PMF1, FOXD4, SF3B1, WDR74, HINFP, KIN, CLP1, RPLP2, RPN1, RPL36, EIF3D, PTK2, RPL17, NOP10,
DCTN6, DDX47, EXOSC8, PPP1R2, TPX2, PELO, YJU2B, RPS3A, VPS13D, POLD1, CLTC, BRF1, MED6, PSMD11, SYS1, ARF4, TARDBP, EIF3B, NPLOC4, PDCD2, UBA2, UBR4, ARGLU1, ZBTB11, COG3,
HYOU1, GTF3A, WDR5, GTF2B, INCENP, TBCC, PRELID3B, TOPBP1, COPS3, MAT2A, SF3A3, RPL35, PRPF6, RPL31, DDX54, PSMG4, CRKL, TOMM22, ARIH1, ELP1, DCLRE1B, RBM48, SRSF1, SMN2, RANGAP1,
EXOSC4, ABCE1, SHQ1, PSMC1, NOL9, SMARCB1, RPS25, SART3, ERCC2, PSMD1, KANSL3, WDR3, TANGO6, SYMPK, NOP2, AP2S1, SGO1, SRP72, HARS1, PTPN23, UFD1, TMED7, EPRS1, MED22, INTS4,
UBE2D3, TAF5, DDX24, HSPE1, POLR1F, POLR2G, TYMS, SMG1, UFM1, EXOSC2, SACM1L, NSA2, THOC3, HMGCR, PRMT1, PHAX, TMA16, METTL14, NHLRC2, CENATAC, POLR2H, IPO11, PPIL1, PSMB2, PPP1R12A,
RPS12, RPL26, ELOB, COPZ1, PPP2R3C, NUTF2, WDHD1, ELP6, USP5, EBNA1BP2, YPEL5, ZC3H18, GPN3, EXOSC5, PSMC2, ATP6V1E1, CDC42, RPP30, MED4, GINS4, BOP1, ROMO1, CHERP, ANKRD20A2P, CCT2,
TIMM10, RRS1, SNRPD3, SNRNP27, LSM6, RIOK1, PYROXD1, RPL13, NOP14, NVL, UBIAD1, ARCN1, ABCF1, NAT10, POLR1E, NAA50, GBF1, MIS18A, INTS1, PPAN, NUDC, AHCY, LETM1, TSG101, DARS1,
PABPC1, CHD4, DCTN5, TRIAP1, SRP68, COPS8, SNIP1, SASS6, TTC1, GNL2, TTI2, H3C15, UXS1, RPN2, BAP1, SNRNP35, HMGCS1, CEP192, VPS28, U2SURP, SART1, SNRNP40, LARS1, DMAP1, TRAPPC5,
TAF8, DPH3, RPL23A, PARD6B, EIF4E, RBBP8, NUP62, DDX42, SRRT, FERMT2, BANF1, OSTC, VPS41, IMPDH2, RPP14, PI4KA, OR4F4, EEF1A1, PSMB7, KMT2D, RFT1, MED17, EMC3, NFYC, POLA2,
RPL37A, LSM4, ANAPC4, ZNF574, RPS15, AFG3L2, RPS27A, MED26, MYRF, SUGP1, PRPF40A, SMC3, MPHOSPH10, TRAPPC8, TPI1, EP400, TPR, KCMF1, NOB1, SURF6, RPL6, NOP16, GINS3, RRN3, CCDC86,
USP8, TFIP11, RIOK2, TRAPPC4, ALG14, RAD21, EWSR1, PKM, EIF5A, NBAS, TUBGCP5, MFAP1, NCKAP1, CHCHD4, DNM2, NUP160, BORA, CCT5, CNOT1, LSM3, EXOSC3, NCAPD3, ATR, NUP107, RPLP1,
NUP214, TOP3A, LSG1, C9orf78, HNF4G, EIF2B2, RGPD6, AHCYL1, GEMIN4, TMED2, CIAO1, WTAP, KIF20A, RPL34, NCAPG2, PPP4C, BDP1, STX18, RPAP2, RPS2, NXF1, TBL3, ST20-MTHFS, PDAP1, PSMG3,
EIF2B4, AP2M1, UBE2I, SMARCE1, TERF2, GOSR2, STX5, TUBGCP3, LTV1, URM1, CIAO2B, PLK4, RPL28, CNIH4, GRPEL1, TRAIP, POLR2F, CCDC174, ESS2, RBM14, RBM42, ELP3, C19orf25, ZC3H8, DHX16,
TBCD, PHB2, DDX23, RAB6A, AFG2A, TIMM44, RPA3, DCTN3, CTNNBL1, MCM3AP, NDC1, DDOST, ACTR1A, PCID2, RINT1, ACTR8, CSTF1, SNAPC4, TEX10, TUBGCP4, FBXO5, EEF1B2, NUP35, EFL1, CINP,
GLE1, TSEN54, PRPF3, SEM1, EXOSC10, NOL8, VIRMA, MVD, NUP153, RNF20, THOC5, NOP53, PAF1, KRAS, SKA3, HAUS6, GARS1, CDK11A, NRBP1, UMPS, SEC16A, HAUS4, NDOR1, HNRNPL, UNC50,
PRRC2A, ITGAV, GTF3C6, CPSF6, CTU2, MOCS3, RAC1, KRABD5, FARSA, RBM19, UBA5, EFR3A, SEC63, GET3, RRP7A, SMNDC1, DNAAF10, NUP155, TAMM41, RNPS1, TTI1, PGD, IPO7, GMPPB, AAMP,
BANP, TIMM13, CUL1, NFYB, EIF6, PSMD12, KTI12, RCL1, WDR77, SNF8, POLR3E, MRTO4, ZNF676, MCM3, ANAPC5, SFSWAP, ZNF407, SRPRB, POLR1B, YBX1, DNM1L, UTP18, POLR3D, DNAJC9, GRB2,
DNAJC8, BCAR1, CENPA, ACO2, CTDP1, XRCC5, GEMIN7, KRI1, CDC40, AMD1, RPL15, MED9, GTF2E2, WDR46, CMPK1, UBA52, SMG5, POLR1H, PPP1R11, DHFR, PPAT, SRCAP, NUP98, NCAPH, FMC1-LUC7L2,
RPL38, HAUS8, RBM33, POLR3C, NOL7, HSPD1, PPP6C, PES1, CCT8, NPEPPS, TBCA, TUBGCP6, DSN1, PLRG1, PTPA, INTS7, NAE1, RFC5, RFC4, PAICS, WDR26, AQP7, NUCLEOLIN, NOL12, MEPCE,
DHPS, TTK, ACIN1, MCM6, NUMA1, JAZF1, FAM86B1, TUBB8, GEMIN6, ATRIP, SCYL1, BUB1, RAB10, EIF2B1, H2BC13, TRPM7, EMC1, FPGS, GRWD1, UBAP1, GGTLC2, CEP131, CNOT9, MED18, RPF2,
RPS23, ZNHIT3, SYF2, TOP1, EXOSC7, ARPC4, ATP6V1C1, IPO9, VHL, SRFBP1, POP1, PIK3C3, RBMXL1, MAD2L2, UBE2L3, ICE1, RTCB, NPAT, CEP43, YARS2, RRP15, VPS51, ZNF207, CENPC, SIN3A,
IFITM3, MAD2L1, RBM18, MBTPS1, PFAS, VMP1, SKP1, C19orf53, NOM1, GTF2H4, ALG1, OIP5, DDX39B, PSMD2, NHP2, PGS1, CHMP7, ATP6V1D, SPCS3, NAA20, VPS33A, CENPT, KAT8, NCAPH2, EXOC3,
ELP2, PSMC4, UFL1, DCTN2, CCNB1, ANLN, RPP38, XPO5, NOP9, RBM15, AGAP6, SF3B6, AK6, CPSF3, GTF2H2C, POP7, DDX51, UTP23, CEBPZ, 729574, ANAPC13, TMX2, NOTCH2NLA, RIC1, NELFA,
ZNG1C, ALYREF, GNB1L, SEC61G, PWP1, BCLAF1, VMA12, DDX52, RPE, DDX27, TIPIN, ENO1, H3C13, GTF2H1, MMS19, WDR70, ZNF559, CIAPIN1, YEATS4, RBBP6, ZNG1B, RPSA, VMA22, UTP11, MRGBP,
DDX20, CWF19L2, DDX46, ELAC2, PNKP, SDHB, ATP5MF, ACTR10, HJURP, CHORDC1, CDCA5, CDC73, USP37, CTPS1, NUBP1, TPRKB, BRD2, SLC7A1, DDX6, COG2, SDHD, SPDL1, COPS2, MED1, DDX18,
GJA3, VPS18, THG1L, CENPH, IPPK, GOLGA8K, MARK2, UQCRH, GTF2A1, MRPL21, AKIRIN2, NAA25, LAMTOR3, BRK1, RAB18, FIP1L1, NUP54, PGAM1, UBA3, EIF1, CAMLG, PTDSS1, SLC4A7, BRCA1, MIS12,
GET1, ORC1, PPIL4, MRPL12, ZNF492, EEF2KMT, PPIL2, SPDYE2, TPT1, FAM133B, IPO13, TERF1, NCAPD2, IARS2, PSMD8, LINC03124, FAM32A, PFDN5, HAUS3, RAD51, PFN1, SRRM2, HSP90B1, RBAK-RBAKDN, SLC7A5,
AATF, SEC61B, JMJD6, YEATS2, COG4, SPRTN, SNUPN, FBLIM1, FAM25G, USP10, PDCD6, SPATA31A6, RRP1, ANAPC1, CBLL1, ZCCHC9, DCTN4, ATIC, PSMB1, DNAJC11, PRKRA, NOC2L, CCT6A, RTEL1, SRSF11,
RUMY2, GPATCH1, ACTR6, MRPS21, RANBP2, ZCRB1, TSC22D2, GCN1, TICAM2, KIF18A, SPCS2, CSTF3, MICOS10, CHCHD1, PHF12, BCL2L1, PREB, SDAD1, METTL23, URB2, ATP6V1H, USF2, LRRC37A3, RPF1, CRLS1,
HYPK, NUP88, UBE2H, RMI1, GTF3C4, COASY, PNN, TSPYL5, SLC1A5, CFD, GMNN, TELO2, LENG1, ZC3H11A, NSMCE3, HGS, METAP2, MED7, DET1, RBBP4, RPRD1B, EIF3M, YTHDC1, INTS5, SDHAF2,
SRP9, EMC7, MYH9, BET1, RNF14, OR1J1, CLASRP, TAF1B, RTF2, PRKRIP1, SCD, EIF4G1, KANSL1, DDX59, WAC, TSEN2, INTS14, EIF2S2, ARF1, TGS1, MTRNR2L8, SSBP3, ALG1L1P, ZWINT, KNL1,
SULT1E1, RAD51D, HSPE1-MOB4, UQCRFS1, INS, TAF2, PPP1R15B, GTF2F2, SLC25A10, IER3IP1, RTRAF, SRRM1, TMEM167A, CUL2, MYBBP1A, CCNK, RNF4, H2BC6, KRTAP5-7, ARPC3, GAR1, PPARGC1B, ACTB, WDR24, MYO1H,
LAMTOR2, LENG8, H2AZ1, MRPL4, VPS72, RAD17, UBE2J2, RPL17-C18orf32, POLD2, RNF40, BCAS2, CDAN1, SLC35B1, GNPNAT1, SKA1, DPM2, SUPV3L1, PXN, CCAR1, HNRNPU, MGAT1, PSME1, CNN2, OR7A10, SNRNP48,
MED21, TEAD1, ADRM1, SRP19, KANSL2, RPL7L1, CUL3, POU5F1B, SUCO, NCOA6, DICER1, RPS27, RTF1, ARHGEF26, LAMTOR4, RTTN, SRSF10, LCE1C, ZNF442, EIF3F, LIMS1, KLC2, ZW10, MED29, EXOC5,
LST1, ORC5, MOG, UAP1, ARFRP1, OGDH, DDX11, GART, MEX3A, PPP1R7, SNRPB2, ICE2, OST4, COG1, KIF14, STAMBP, MRPL45, NAMPT, ALG9, NELFE, ODR4, CDK6, TTC4, HIRA, PPIE,
NOLC1, DLG1, SREBF1, DIS3, OTOP1, NSRP1, EEF1G, GGNBP2, CFDP1, YY1, PCYT1A, EIF3H, RSRC2, IPO5, STRN, GFER, WDR1, UBE2N, NPB, GDI2, RPS7, RAB7A, NDUFAF8, NDUFS5, TAF10,
PDPK1, OR5K2, PRDM10, INTS8, DDX5, RAB35, C8orf33, FOSL1, HNF1A, RPL41, POTEG, CFAP20, OR11H1, NKAPD1, GSTT2B, NMT1, NAA35, TARS2, DDX21, PLA2G10, STIL, STRIP1, DDRGK1, ZNG1E, CHMP3,
GTF3C5, CYCS, H2BC4, DR1, MLST8, EMC4, TUBA1C, SETD2, CTBP2, TADA3, INTS2, MIMS1, EIF4B, ZNF254, CDK2, SKP2, UROD, NFRKB, NOL11, PTP4A2, SRF, ZNHIT1, CHTOP, WDR48, TIMM23,
WDR25, VRK1, TMEM240, RRP9, ATF4, TRMT5, C1QTNF4, COX17, CDC26, MRPL38, IFITM2, COX7C, TCERG1, NAF1, DDX19A, UBQLN4, RHOQ, GTF3C2, DHODH, EPN3, RARS1, ZSCAN20, ANKRD49, CDCA3, EXOC7,
PSMG2, MRPS23, PRP4K, PPP4R2, RPTOR, SPAG5, ISG20L2, STAT5A, E4F1, CSNK1A1, ILK, SPTLC1, DOHH, ZNF816-ZNF321P, RPS19BP1, TADA2A, RPAP3, BTF3L4, DIMT1, COP1, CPAMD8, MAU2, DIDO1, KRTAP4-2, FDXR,
MARS2, MRPS12, CCDC59, CWC25, IFT70A, EXOC1, ANAPC15, PDE4DIP, TMED10, DNMT1, PEF1, GNL3, MRPL10, PNPT1, MRPS7, TXNL4B, RAD9A, SSB, GTF2H3, TRMT6, FUBP1, CBLN1, DBF4, SGF29, ZNF253,
KDM2A, CHMP1A, ZMYND8, TBP, LSM11, DYNLL1, MZT1, NPIPA1, CHKA, KAT5, TFDP1, ERCC3, ZNF468, KLF5, ERP44, ISCA2, SUMO2, PIK3R4, SPTSSA, FNTA, NUP58, PTCD3, HMGB1, TOX4, SCRT1,
MRPL49, STT3B, STK11, UTP25, SEC23IP, E2F6, SLC25A3, RPL36AL, DHFR2, OPA1, ANKRD11, MFN2, PPP1CA, CARM1, HOXA13, MRPS11, CHTF8, ZC3H13, DPPA2, TSSK3, SETD1A, EPOP, EDC4, NDUFAB1, NR2C2AP,
YAE1, SRD5A3, PUM1, RABIF, DPH2, OR1D2, AGAP5, OR2T3, DHX36, CLSPN, NMNAT1, SOX10, BRCA2, PPY, TAF1D, PSD4, AAAS, SREK1, MAP2K7, SAP130, MED10, FOXL2, DPY19L2, NFYA, CACNB3,
REV3L, H3-3A, PPIA, DDX39A, LSP1, ZFR, BARD1, TPP2, DLGAP5, OR4K1, CBX1, GPHRA, PCNX3, MKNK1, RNF168, ATP5F1B, CTR9, OR4F21, GTF3C1, EIF2B5, THAP12, CDK4, ING3, EIF5B, TOMM20,
RICTOR, BHMT2, SRPRA, BRAT1, BRD8, EXOSC9, SLC20A2, ARID1B, FNBP4, C19orf38, POTEH, HMGN2, ORC4, MED20, MRPL27, SIGLEC14, TP53RK, PGM3, SKIC8, RPS21, GOLGA6A, ABHD13, BNIP1, PPP2CA, NBPF11,
ZNF506, MRPL53, QRICH1, H2AC20, MRPL33, PPRC1, NPM1, FRG2, ADAT2, ADSS2, MKRN1, OR1E2, MRPL54, ZNF687, KRT8, SDHA, ETFB, PDCL, WDR83, NDE1, POT1, TIMM29, OR4N2, XRCC3, DENR,
EIF4G2, INTS15, SUPT4H1, CCP110, SRSF6, TSEN34, GOLGA6L1, NUDT4, ABHD11, CYB5R4, MCMBP, PTPN11, RHEB, TIMM22, ATP5F1D, DNAJA3, GALP, OTOP2, PRKCI, RPL29, GTF2H2, POP4, HLA-C, HOMER3, SDC1,
CEP135, METAP1, FAAP20, ZNF658, TNS3, MRPL14, MS4A8, MED27, RRP36, INTS10, ERVW-1, GPI, WDR83OS, CLPS, PPP1CB, CPNE7, SMC5, CD1D, HSF1, HNRNPH1, RCOR1, TTF1, ASCC3, SEC62, ZNF469,
KIF18B, AP3B1, RHPN1, TBC1D3B, CXXC1, MRPL43, FTSJ3, STON1-GTF2A1L, CNOT2, OLFML3, STRAP, MRPL16, SDHAF1, COX19, MST1, RBM47, DOLK, ESPN, ZNF511, HAPLN2, EXOC4, OR1J4, FDX1, ABT1, LIN52,
CEP85, DAP3, COX5A, POLRMT, SPDYE1, CIZ1, HCRTR1, BUD13, DPPA5, TSFM, OR2A1, OR2T5, RAC3, ARL4D, TMEM184A, FOXD4L6, ZNF335, CCDC74B, ACTR3, PTBP1, FAM229A, NME5, GANAB, ZFP36L1, GOLGA2,
CCNL1, TBCE, DPH1, CHRNG, NBPF3, STT3A, NBPF15, XYLT2, TRAF2, MIOS, RNF8, MTRNR2L1, TEDC2, IRF2BP2, TVP23C, ANAPC10, TRIM49C, MCM10, PPAN-P2RY11, UBC, ZRANB2, RAD51C, SETDB1, OR2A4, MAP3K11,
TEAD4, UCN, IRS2, DROSHA, DLD, COQ4, GGN, OR8D1, DCTN1, TEPSIN, ARPC2, SYT15, EXOC2, NSD1, TMED8, FLII, ORC3, GOLGA8N, ACOT12, ODAD1, YPEL1, C19orf67, ZBTB17, PRPF18, ANKRD36,
NDUFA11, SLC35E2A, PALB2, GAS2L2, CDC50A, IQGAP3, MED31, ANP32E, H2BC14, FDPS, UBA6, LINC02875, HNRNPR, ESRRA, OR7A17, WWTR1, DENND2C, USP17L5, LIN9, SDHC, GPATCH8, RDH10, USP39, NUBP2, CCDC180,
CADM4, TAF3, LIG1, SCNN1D, LPA, KIFC2, NASP, MRPS27, ZNF236, PALM2AKAP2, TSSK6, NOS1AP, UBE2C, YTHDF2, GTF2F1, PRAMEF6, TUBD1, POC1A, LRRC37B, PRKCZ, ZNF284, NUDCD3, NOPCHAP1, OR4D9, AMER2,
LCN6, MXRA7, ATMIN, ZNF763, CENPE, TM7SF2, VPS54, SYT1
